CPC008 PC3 6H-ncgc00165188-01-10.0
Homo sapiens, Enrichr library LINCS L1000 Chem Pert

Set type: genes differentially expressed after treatment with a drug or compound
Resource: https://clue.io/

Up-regulated or higher (19):
- APMAP (adipocyte plasma membrane associated protein)
- APOE (apolipoprotein E)
- AURKA (aurora kinase A)
- CAPN9 (calpain 9)
- CDC14B (cell division cycle 14B)
- CRISP1 (cysteine rich secretory protein 1)
- CTBP2 (C-terminal binding protein 2)
- DNAJC22 (DnaJ heat shock protein family (Hsp40) member C22)
- EEF1D (eukaryotic translation elongation factor 1 delta)
- ENPP1 (ectonucleotide pyrophosphatase/phosphodiesterase 1)
- GMFB (glia maturation factor beta)
- HLA-DRA (major histocompatibility complex, class II, DR alpha)
- JMJD7 (jumonji domain containing 7)
- MAPKAPK2 (MAPK activated protein kinase 2)
- MELK (maternal embryonic leucine zipper kinase)
- PHGDH (phosphoglycerate dehydrogenase)
- SHTN1 (shootin 1)
- TMEM230 (transmembrane protein 230)
- ZWILCH (zwilch kinetochore protein)

Down-regulated or lower (24):
AFF1 AKT1 AKT3 AMMECR1 AQP1 ARHGAP15 ASMT ATF1 ATP2A3 BABAM2 BICD2 BLOC1S1 CGREF1 CLDN7 DENR EMC7 FAM149B1 HNRNPH2 HNRNPH3 JMJD6 NOS3 NUSAP1 PCM1 PHKB
